Organism: Homo sapiens
Source: Harmonizome dataset CMAP Signatures of Differentially Expressed Genes for Small Molecules
Set type: small molecule perturbation
Association: gene-small molecule associations by differential expression of gene following small molecule perturbation
Measurement: gene expression by microarray

Increased expression (99):
- ACOT11 (acyl-CoA thioesterase 11)
- ADGRF5 (adhesion G protein-coupled receptor F5)
- AHI1 (Abelson helper integration site 1)
- ALK (ALK receptor tyrosine kinase)
- AMBRA1 (autophagy and beclin 1 regulator 1)
- APBB2 (amyloid beta precursor protein binding family B member 2)
- APBB3 (amyloid beta precursor protein binding family B member 3)
- ARHGDIA (Rho GDP dissociation inhibitor alpha)
- ASTN2 (astrotactin 2)
- ATG16L1 (autophagy related 16 like 1)
- ATP2B3 (ATPase plasma membrane Ca2+ transporting 3)
- B4GALT6 (beta-1,4-galactosyltransferase 6)
- BAIAP2 (BAR/IMD domain containing adaptor protein 2)
- BIN1 (bridging integrator 1)
- BMP2K (BMP2 inducible kinase)
- BTBD18 (BTB domain containing 18)
- CDHR2 (cadherin related family member 2)
- CEP68 (centrosomal protein 68)
- CFLAR (CASP8 and FADD like apoptosis regulator)
- CHEK2 (checkpoint kinase 2)
- CLN5 (CLN5 lysosomal BMP synthase)
- COL6A1 (collagen type VI alpha 1 chain)
- COPG2IT1 (COPG2 imprinted transcript 1)
- CRYBB2P1 (crystallin beta B2 pseudogene 1)
- CYP4F8 (cytochrome P450 family 4 subfamily F member 8)
- DCAF11 (DDB1 and CUL4 associated factor 11)
- DCAF17 (DDB1 and CUL4 associated factor 17)
- DHRS7 (dehydrogenase/reductase 7)
- EMC3 (ER membrane protein complex subunit 3)
- EML3 (EMAP like 3)
- ESR1 (estrogen receptor 1)
- FAM50B (family with sequence similarity 50 member B)
- FCER2 (Fc epsilon receptor II)
- FGFR1 (fibroblast growth factor receptor 1)
- GALK2 (galactokinase 2)
- GGA2 (golgi associated, gamma adaptin ear containing, ARF binding protein 2)
- GPR17 (G protein-coupled receptor 17)
- IFI6 (interferon alpha inducible protein 6)
- IFIT1 (interferon induced protein with tetratricopeptide repeats 1)
- IFITM1 (interferon induced transmembrane protein 1)
- IGFBP5 (insulin like growth factor binding protein 5)
- IKZF1 (IKAROS family zinc finger 1)
- IL11RA (interleukin 11 receptor subunit alpha)
- IL1R2 (interleukin 1 receptor type 2)
- IRF4 (interferon regulatory factor 4)
- KDM4C (lysine demethylase 4C)
- KLF12 (KLF transcription factor 12)
- L3MBTL1 (L3MBTL histone methyl-lysine binding protein 1)
- LOC647070
- MAPK10 (mitogen-activated protein kinase 10)
- MECOM (MDS1 and EVI1 complex locus)
- MMP13 (matrix metallopeptidase 13)
- NEFM (neurofilament medium chain)
- NF2 (NF2, moesin-ezrin-radixin like (MERLIN) tumor suppressor)
- NPTX1 (neuronal pentraxin 1)
- NPY6RP (neuropeptide Y receptor Y6, pseudogene)
- OAS2 (2'-5'-oligoadenylate synthetase 2)
- PAFAH2 (platelet activating factor acetylhydrolase 2)
- PALMD (palmdelphin)
- PASK (PAS domain containing serine/threonine kinase)
- PCM1 (pericentriolar material 1)
- PLA2G6 (phospholipase A2 group VI)
- PPP4R4 (protein phosphatase 4 regulatory subunit 4)
- PRUNE2 (prune homolog 2 with BCH domain)
- RABEP1 (rabaptin, RAB GTPase binding effector protein 1)
- RANBP1 (RAN binding protein 1)
- RNF146 (ring finger protein 146)
- RO60 (Ro60, Y RNA binding protein)
- RPL3L (ribosomal protein L3 like)
- SARM1 (sterile alpha and TIR motif containing 1)
- SBNO1 (strawberry notch homolog 1)
- SEMA4G (semaphorin 4G)
- SIRT3 (sirtuin 3)
- SLC25A44 (solute carrier family 25 member 44)
- SLC43A1 (solute carrier family 43 member 1)
- SLC46A3 (solute carrier family 46 member 3)
- SLC6A20 (solute carrier family 6 member 20)
- SLC9A5 (solute carrier family 9 member A5)
- SMAD4 (SMAD family member 4)
- SP110 (SP110 nuclear body protein)
- SSH3 (slingshot protein phosphatase 3)
- SSTR4 (somatostatin receptor 4)
- ST3GAL5 (ST3 beta-galactoside alpha-2,3-sialyltransferase 5)
- ST6GALNAC4 (ST6 N-acetylgalactosaminide alpha-2,6-sialyltransferase 4)
- TBC1D9B (TBC1 domain family member 9B)
- TDRKH (tudor and KH domain containing)
- TLE3 (TLE family member 3, transcriptional corepressor)
- TMCC1 (transmembrane and coiled-coil domain family 1)
- TMEM120B (transmembrane protein 120B)
- TPD52 (tumor protein D52)
- TPM2 (tropomyosin 2)
- VNN2 (vanin 2)
- WDR1 (WD repeat domain 1)
- XIAP (X-linked inhibitor of apoptosis)
- YIPF4 (Yip1 domain family member 4)
- ZFX (zinc finger protein X-linked)
- ZMYND11 (zinc finger MYND-type containing 11)
- ZNF10 (zinc finger protein 10)
- ZNF492 (zinc finger protein 492)

Decreased expression (97):
UGGT2, CSNK1E, DNAJB2, NOTCH1, CDKN2AIP, GTPBP6, LAMA5, AP3B1, ZNF611, MRPL28, EAF2, TLN1, GPR3, PDGFRL, H2AC25, CISH, CRYL1, TTC31, KLHL26, RFX7, ALPK1, CTAGE9, STEAP4, EFNA1, POLA1,
TXNL4B, IFIT2, OR7E156P, HOXC13, LYPLA2P1, BATF3, CUL9, H1-6, TINF2, SH3TC2, SPEG, ZNF408, PADI1, MICALL2, LHPP, TKFC, RPAP1, BTF3P12, TMEM51, ALS2CL, TRPV1, VASH2, ZBED1, VEZT, COBL,
BAG4, RNPEPL1, NHEJ1, RAI2, DCAF13, BMP15, NRSN2, EGLN2, TTLL7, SLC27A3, ZNF668, ADAM15, NCS1, ACVR2B, PLEKHO2, MAP4K2, ULK1, CYP27B1, EHMT2, LOC100127972, BIK, PRMT7, TRABD, CCS, MTMR11,
IL17RB, PDE6C, CLDN8, TEDC2, STBD1, HIVEP3, SLC12A9, TNRC6B, ATP8B2, BFAR, GBF1, DEPTOR, MYO1D, KLHL36, ZNF426, ARHGEF10L, TPRA1, RNF126P1, TSPYL2, KCTD15, ERF, TMEM212

Set: iopamidol-5832
